Set: CPC020 PC3 6H-5-azacytidine-10.0
Species: Homo sapiens
Database: Enrichr library LINCS L1000 Chem Pert
Set type: genes differentially expressed after treatment with a drug or compound
Resource: https://clue.io/

Up-regulated or higher (157):
AASS, ABCF2, ACBD3, ADAM11, ADCY2, ADH5, AKR1B1, AMDHD2, ANP32A, AP1S1, AP2S1, APOE, AQP1, ARHGAP19, ARHGAP28, ARHGAP33, ARHGAP35, ASAP2, ASRGL1, ATF1, ATF5, ATP11A, ATP1A1, ATP2B1, ATXN10,
ATXN2L, AURKA, BAG4, BAHCC1, BEX4, BHLHE40, BTBD2, BTF3P11, C11orf71, C2CD5, CA14, CACNG4, CACNG5, CARMIL1, CCDC15, CCDC59, CCKBR, CCL25, CCND2, CD55, CDC27, CDH3, CDHR1, CELF3, CENPS,
CEP76, CFH, CLDN7, COCH, CPD, CROCC, CTF1, CTRB2, CYP51A1, DBH, DCAF10, DDX31, DGCR11, DKK3, DNAAF2, DPM2, DPT, DSG2, DYNLT1, E2F3, EDDM3A, EDEM3, EDRF1, EHD1, EI24,
EMC7, EN1, ENTREP3, EPOR, ERLIN1, ESR1, FAM13B, FAM149B1, FAM153A, FBXL12, FOXC2, FOXO1, FRZB, GABRA3, GCFC2, GDI2, GOLGA2, GPR107, GPR22, GREM2, GRID2, GRIK1, GZMA, H4C4, HEMK1,
HLA-C, HNF4G, HNRNPAB, HNRNPH3, HOMER2, HSD17B11, IL27RA, IPO9, JPT2, JUN, KANSL2, KIF5C, LAP3, LRPAP1, MAIP1, MLX, MNAT1, MTCL1, MVB12B, NABP1, NALF1, NEU2, NOS3, NPC1, NPHP4,
NRP2, NUBP2, NUDT21, OR2B2, PAGR1, PAX4, PHKB, PIP4K2A, PLCE1, PPP1R26, PRCP, PRDX1, PRELP, RAD50, REX1BD, SLC27A3, SMNDC1, SMYD3, SPAG7, SRCAP, TAF1A, TAF4, TBC1D1, TBPL1, TRAPPC3,
TRIM13, TSKU, UBE2C, UBQLN2, ZC3H7B, ZKSCAN4, ZKSCAN5

Down-regulated or lower (31):
CYLD, FH, ITIH4, ZNF839, CAPNS1, NGRN, HSPA13, ZRSR2, ZSCAN12, CDC16, NPY, ZYX, MELK, CACNB1, COPB2, AIMP2, ZPBP, IFFO1, LINC01565, DDR1, ASB8, ZNHIT1, GFPT1, ZP2, ITSN1,
KCNK7, POLR1HASP, ZNF84, SINHCAF, FERMT2, KIF3B
